Organism: Homo sapiens
Source: Harmonizome dataset CM4AI KOLF21J CRISPRi Gene Perturbation Atlas
Set type: gene perturbation
Association: gene-gene perturbation associations by differential expression of gene A following perturbation of gene B
Measurement: gene expression by RNA-seq

Increased expression (86):
PIK3C2B FSBP PTGR3 EPC1 DMRTA1 NPHP1 KIF5A VIL1 MROH1 GPR156 MAPRE3 NR3C2 CDH7 DCUN1D3 SLC30A3 NPY5R TNFAIP6 MGARP ZNF610 HLA-DRB1 MARCHF8 MVP H2BC5 ETFRF1 BORCS6
SEMA4F MLPH EEF2KMT ANKRD13D PDE1C WSCD1 NKX3-1 AKAP9 PLEKHG2 ZNF19 HARBI1 CFAP58 ZNF114 LRIG3 SLC51A IGHMBP2 STK16 C6orf163 ESYT2 RCOR2 RHBG CEL MLXIPL ZNF112 ENHO
TMEM222 IDNK HMGCR ADAMTS16 CAB39L WNT5B MLKL SLC10A3 SHROOM2 ELOVL6 RDX SNRPD1 AUNIP PLCXD1 PCSK6 PPP1R1C COQ5 CCDC157 GNA11 NFKBIL1 DCLK2 METTL18 SLC35A2 HS1BP3 GTF2H1
XTBD1 CENPH RMDN3 STARD3 TBC1D13 TAP1 FBXL15 BMPR2 GIPC2 RNF166 GALNT8

Decreased expression (100):
MRPL39, MUS81, SMYD5, MAP2K3, NT5C, PCYOX1L, ADAMTS2, TMLHE, COG2, BLACAT1, SAXO6, EXOSC5, ZNF821, SLC35E3, SLC27A1, ERRFI1, PAM16, MIER2, RRAS, LAMC2, TMEM74, AAAS, EPHA4, UNC5C, TSPAN11,
UTP23, SLC6A9, KIAA0319, DCX, THSD7A, ZNF358, ABCF3, SP110, SHB, SLC43A3, LZTFL1, AMY2B, C16orf46, FBF1, SLC26A6, SIK1, PKD1L2, NCOA6, GMEB2, IL17RE, USH1C, ADGRG5, SPR, CALB1, TBCC,
PACSIN3, TMEM52, C11orf65, TCEANC2, CCDC7, H2AC11, SPINK8, BTN2A2, USP30, RASL11B, CHST13, FAM110B, GPR39, CNEP1R1, ZNF391, MYORG, MIGA2, ITPKC, PPWD1, URM1, JPH3, ZDHHC16, BBS2, HSF2BP, C1orf159,
H3C7, CRABP1, ZNF780A, GPAM, TNRC18, CEP44, ATG16L2, TSPYL2, TSPYL4, ZNF611, AGAP9, HAUS6, XKR8, LNP1, FBN1, TRMT61A, P3H1, RNF213, ETFB, XRCC4, NVL, MCTP1, KBTBD4, RDH11, POLDIP2

Set: NUP62
nucleoporin 62kDa. The nuclear pore complex is a massive structure that extends across the nuclear envelope, forming a gateway that regulates the flow of macromolecules between the nucleus and the cytoplasm. Nucleoporins are the main components of the nuclear pore complex in eukaryotic cells. The protein encoded by this gene is a member of the FG-repeat containing nucleoporins and is localized to the nuclear pore central plug. This protein associates with the importin alpha/beta complex which is involved in the import of proteins containing nuclear localization signals. Multiple transcript variants of this gene encode a single protein isoform. [provided by RefSeq, Jul 2008] (NCBI Entrez Gene Database, 23636)
